# CPC014 A549 6H-BRD-K19540840-10.0

Organism: Homo sapiens
Source: Enrichr library LINCS L1000 Chem Pert
Set type: genes differentially expressed after treatment with a drug or compound
Resource: https://clue.io/

Up-regulated or higher (41):
- IMPG1 (interphotoreceptor matrix proteoglycan 1)
- CEND1 (cell cycle exit and neuronal differentiation 1)
- REEP4 (receptor accessory protein 4)
- AKAP13 (A-kinase anchoring protein 13)
- ARHGAP28 (Rho GTPase activating protein 28)
- NPEPL1 (aminopeptidase like 1)
- GABBR2 (gamma-aminobutyric acid type B receptor subunit 2)
- MARS1 (methionyl-tRNA synthetase 1)
- BTF3P11 (basic transcription factor 3 pseudogene 11)
- CHRDL1 (chordin like 1)
- AMZ2 (archaelysin family metallopeptidase 2)
- EIF4B (eukaryotic translation initiation factor 4B)
- NRXN3 (neurexin 3)
- ABL1 (ABL proto-oncogene 1, non-receptor tyrosine kinase)
- XK (X-linked Kx blood group antigen, Kell and VPS13A binding protein)
- NOTCH1 (notch receptor 1)
- CDC14A (cell division cycle 14A)
- GINS2 (GINS complex subunit 2)
- PRAMEF11 (PRAME family member 11)
- RPA1 (replication protein A1)
- KCNK5 (potassium two pore domain channel subfamily K member 5)
- EXOSC4 (exosome component 4)
- IRF5 (interferon regulatory factor 5)
- HUS1 (HUS1 checkpoint clamp component)
- PRX (periaxin)
- NPAS1 (neuronal PAS domain protein 1)
- MLEC (malectin)
- RREB1 (ras responsive element binding protein 1)
- PKLR (pyruvate kinase L/R)
- ULK2 (unc-51 like autophagy activating kinase 2)
- CLEC4A (C-type lectin domain family 4 member A)
- IL17RC (interleukin 17 receptor C)
- ANGPT2 (angiopoietin 2)
- CASKIN2 (CASK interacting protein 2)
- AAK1 (AP2 associated kinase 1)
- ESR1 (estrogen receptor 1)
- LSM14A (LSM14A mRNA processing body assembly factor)
- GNB5 (G protein subunit beta 5)
- PMAIP1 (phorbol-12-myristate-13-acetate-induced protein 1)
- HYOU1 (hypoxia up-regulated 1)
- DNTTIP2 (deoxynucleotidyltransferase terminal interacting protein 2)

Down-regulated or lower (45):
RADX, ARHGAP25, CEP85, CHD8, KIF18B, ENSA, ADCY2, CLU, APOL1, XBP1, CYP4F11, CLDN7, EIF4E2, CPNE6, FAM149B1, CUL5, GABRR2, IL6ST, HLA-DMA, ARSD, ANXA11, CACNA1I, CPS1, HEATR1, AURKA,
C11orf71, CAPN10, CDK19, CUL4B, CEP68, DPF2, C2, CEP131, TCERG1, DDR1, MTCL1, ATP2C1, ACTB, GATA3, EPOR, ARID5B, SLC5A6, FGA, SH3BP5, CARMIL1
